# Unique Lupus Erythematosus Autoantibody GSE80183 1

Organism: Homo sapiens
Source: Enrichr library RNAseq Automatic GEO Signatures Human
Set type: genes differentially expressed between conditions of a GEO RNA-seq study

Up-regulated or higher (250):
AC233755.2, ACHE, ACKR4, ACOT7, AQP10, ARID5A, ARID5B, ASL, ASPM, B4GALT2, B4GALT4, BAK1, BARD1, BIRC5, BOLA2, BOLA2B, BRCA2, BSPRY, BUB1, CAV1, CCDC51, CCND3, CCNF, CD38, CD70,
CDC42BPA, CDC45, CDCA7, CDKN2C, CDKN3, CENPA, CENPE, CENPM, CEP55, CHRM4, CHST8, CLDN5, CLEC2L, CLIC4, COL10A1, CRACR2B, CRAT, CTNNAL1, CYB5R3, DEFA3, DEPDC1, DHCR24, DLGAP5, DTL, DYNC2I2,
E2F1, E2F2, EAF2, EGFL7, EIF2AK1, ELANE, EMP1, EPHB2, EPOP, ESAM, EXO1, EXOSC4, EZH2, FABP5P7, FEN1, FGFR1, FKBP5, FOLR3, FOXC1, GCAT, GINS2, GNA15, GPT2, H1-0, H1-10,
H2AC25, H2BC17, H4C11, H4C14, HCG4B, HERC6, HMGB2, HMMR, HS3ST3B1, IDH2, IFI27, IFI27L2, IFI6, IGHA1, IGHG1, IGHG3, IGHV1-18, IGHV1-58, IGHV2-5, IGHV3-13, IGHV3-15, IGHV3-21, IGHV3-23, IGHV3-48, IGHV3-49,
IGHV3-64, IGHV4-34, IGHV4-39, IGHV4-59, IGHV5-51, IGHV6-1, IGKV1-27, IGKV1-39, IGKV1-5, IGKV3-15, IGKV3D-20, IGKV5-2, IGLC2, IGLC7, IGLV1-40, IGLV1-44, IGLV1-47, IGLV1-51, IGLV2-23, IGLV3-1, IGLV3-10, IGLV3-19, IGLV3-21, IGLV4-60, IGLV4-69,
IGLV5-37, IGLV6-57, IGLV7-43, IL18R1, ISG20, ITGA2B, ITGA7, ITGB3, KIF15, KLHDC7B, KNL1, LAG3, LDHA, LDLR, LGALS3BP, LRFN4, LY6E, MACIR, MAIP1, MASTL, MCM2, MCM4, MCM5, MCM6, MELK,
MGLL, MKI67, MPO, MRPS18A, MT1E, MT1F, MT2A, MTHFD1L, MVB12B, MYEOV, MYL9, MZB1, NCAPH, NCK2, NME1, NPDC1, NT5M, NUDT1, NUF2, NUSAP1, OLFM5P, OTOF, PALM2AKAP2, PCNA, PCSK6,
PEAR1, PGAP1, PHLDA3, PKHD1L1, PLD6, PLPP3, POGLUT2, POP7, PPDPF, PRKCE, PRR5, PSMA6, PTCRA, PTTG1, RASGRP3, RBM38, RDH10, RNASE1, RNF144B, ROMO1, RP11-573M3.3, RP11-717K11.2, RPL9, RRM1, RRM2,
RUMY2, SAMSN1, SAP30, SCAND1, SCRG1, SEMA3G, SIGLEC1, SKA3, SLC1A4, SLC27A2, SLC39A3, SLC3A2, SMIM5, SMOX, SOCS1, SPAG6, SPATS2L, SQLE, SRP9P1, SUCLG2P4, TBXA2R, TEDC2, TFDP1, TIMD4, TIMELESS,
TK1, TMEM178B, TMEM40, TMT1B, TNFAIP3, TNFRSF4, TOMM40L, TOP2A, TP73, TPX2, TRAF2, TSPAN9, TUBA8, UBASH3B, UBE2F, UBE2T, UPP1, UQCRFS1, USP18, USP41P, XK, XXBAC-BPG32J3.20, YIF1B, YWHAH, ZMYND8

Down-regulated or lower (250):
ABCC5 ADAMTS1 ADAMTS5 ADGRE4P AGAP4 AGAP7P AHCYL1 AHCYL2 AIF1 AJAP1 ALDH1A1 AMIGO1 AMPD2 ANGPT1 AOC2 AOC3 AR ARHGAP32 ARRDC4 ATF6 AZIN2 B3GALT2 BRD8 BRICD5 C1QL3
CA8 CACNA2D3 CACNB4 CACNG8 CAMK1D CAMSAP2 CAPN5 CASS4 CBLN2 CBX7 CCN2 CCNY CCR3 CD1C CD1E CD300LB CD302 CD4 CD40LG CDHR1 CEP43 CIROZ CLCN5 CLEC10A CLEC7A
CLEC9A COCH COL26A1 CPA3 CPSF7 CRYBG3 CSF1R CTD-2666L21.1 CTNND1 CYP1B1 CYP2S1 CYP4F29P CYRIA CYSLTR2 CYTH3 DAPK1 DBH DEPDC7 DNASE1L3 DPEP2 DSC1 DUSP7 DYRK2 EFCAB8 EFHC2
EIF3L ELOVL4 ENHO ENPP3 EPHA4 EVI5 FAM153B FCER1A FCGBP FCGR2C FEZ1 FGFR2 FLG2 FOLR2 FUCA1 GABBR1 GATA2 GATM GDF7 GIMAP2 GIMAP7 GLIPR1 GNAL GOLGA6L9 GPC4
GPR162 GPR34 GRAMD1C HEATR5A HNMT HSPA7 HSPBAP1 HTR7 ID3 IDS IGIP IL1RAP IL31RA IL4 IL5RA INPP5B IQSEC2 ITGA10 KATNBL1 KCNC3 KCTD15 KLHL13 KLHL3 KSR1 LCAT
LGALS2 LIAT1 LILRA4 LILRB1 LMBRD1 LPAR6 LRRC36 LRRN3 LY75 LYPD2 MAP7 MDS2 MPZL1 MRPS6 MS4A14 MS4A2 MT-ATP6 MT-ATP8 MT-CYB MT-ND4 MT-ND4L MTMR11 MYCL MYOM2 NCOA4
NDRG2 NIPSNAP3B NLRP1 NOG NPR2 NR1D1 NRCAM NRP1 NUDT5 OLFM1 P3H3 P3H4 PAQR8 PBXIP1 PCMTD2 PDGFC PECAM1 PGGHG PID1 PIGX PIK3R6 PITPNA PLCB1 PLXDC1 PPTC7
PTGDR2 RASSF4 RHOQ RHOXF1P1 RP11-203M5.6 RP11-248C1.3 RP11-326A19.5 RP11-435F17.3 RP11-617J18.1 RPGR RPGRIP1 RPS10P5 RPS6KA5 RTN1 S100Z SALL2 SCAP SDHDP6 SEMA6C SERPINH1 SEZ6L SGK1 SH2B3 SHLD2P1 SHROOM1
SIGLEC10 SIGLEC17P SIGLEC7 SLC18A1 SLC25A14 SLC31A2 SLC45A3 SLC46A2 SLC4A10 SLC4A3 SLC7A6 SLC8A1 SNX30 SNX33 SPRED1 SSPOP SYBU SYT17 TBC1D4 TCF7 TCTN1 TEK TGFBI TIAM1 TIFAB
TLE2 TPPP3 TRAV39 TRBV11-1 TRBV3-1 TRBV7-3 TRIM2 TRIM51BP TSGA10 TSPEAR UBXN11 UNC119B VASH1 WDR49 YJEFN3 ZDHHC11B ZNF132 ZNF248 ZNF302 ZNF491 ZNF580 ZNF605 ZNF652 ZNF703 ZNF862

Study: GSE80183
